BB-99-UN48_0.1uM
Homo sapiens, Harmonizome dataset NIBR DRUG-seq U2OS MoA Box Gene Expression Profiles

Dose=0.1uM, 1-(2,6-Dichlorophenyl)-2-(furan-2-yl)-5-methyl-4-(2-methylpropyl)imidazole (Novartis, 155565880)

Link: https://pubchem.ncbi.nlm.nih.gov/compound/155565880
Set type: drug perturbation
Association: gene-drug perturbation associations by differential expression of gene following drug perturbation
Measurement: gene expression by RNA-seq

Increased expression (15):
CSF3, UQCR10, TMEM258, RPL11, FAU, RPS17, TMSB10, RPL7A, RPL35, RPLP2, RNF181, POLR2L, RPS8, PFDN5, NDUFS6
